BRD-K02590140_O-2050_HA1E_6.0_h_10.0_um
Homo sapiens, Harmonizome dataset LINCS L1000 CMAP Signatures of Differentially Expressed Genes for Small Molecules

Set type: small molecule perturbation
Association: gene-small molecule associations by differential expression of gene following small molecule perturbation
Measurement: gene expression by L1000 assay

Increased expression (54):
ABCG1 CD14 TRIP6 MARCHF6 EIF1AY ASNS SCNN1A DDR1 TNFSF10 H1-2 PAIP1 DUSP14 FLOT1 IGKC USP18 CA1 ATP1B1 CA12 LGALS8 DDX3Y CRABP2 RXRA PTN PCGF2 C1QA
CST7 CYP1B1 GLRX GRIA2 NETO2 SLC39A6 H2BC12 KDM5D IGFBP2 SOX11 FKBP11 TACSTD2 MEX3D VSIG4 C5AR1 ADAM9 RPS4Y1 CD151 VEGFA INHBB GSTA4 ZIC1 S100A2 FBN2 HMOX1
RGCC 1060P11.3 TMEM158 BNIP3

Decreased expression (71):
ACTN1, ADD3, AHR, ALB, AZIN1, BEX1, C6orf62, C7, CKS2, COL14A1, COL1A1, COLEC11, CXCL12, CYBA, CYCS, DCN, DDX17, DLC1, DUSP22, DUSP3, EIF5, ELF1, F2RL1, FGFR2, FHL1,
FN1, GPC3, H2BC8, HNRNPH1, HSPA8, IL6ST, ISL1, KAT6B, LAMP5, LYZ, MAN1A1, MATN2, MBNL1, MGP, NOTCH2NLA, OPN3, P2RX5, PLK2, PPIF, PPP3CA, PRKACB, PRPS2, PRSS3, PSPH, PTP4A2,
RGS4, RPL27A, RPL37A, RPL38, RPS11, SCYL3, SKAP2, SLC38A2, SOX4, SPINK1, SRSF7, SST, TFRC, TGFBR2, THBS1, THBS2, TSPAN8, TXNIP, VCL, XPNPEP1, YWHAZ
